Gene set: CRCGN016_MCF10A.WT.HP_24H:J22
Species: Homo sapiens
Database: Harmonizome dataset Carcinogenome Chemical Perturbation Carcinogenicity Signatures
Description: pyrazinamide 99.96 um perturbation at 24 h in MCF10A.WT.HP (Carcinogenome)
Set type: small molecule perturbation
Association: gene-small molecule perturbation associations by differential expression of gene following small molecule perturbation
Measurement: gene expression by L1000 assay

Increased expression (9):
AGR2, VAV3, C2CD2, EVL, SPAG4, CASP2, CCL2, FOXC1, SSR3

Decreased expression (10):
GDF15, ITFG1, TRIB3, DERA, HMG20B, TENT4A, CLTB, S100A8, ZNF354A, LSM5
